Organism: Homo sapiens
Source: Harmonizome dataset LINCS L1000 CMAP Chemical Perturbation Consensus Signatures
Set type: small molecule perturbation
Association: gene-small molecule associations by differential expression of gene following small molecule perturbation
Measurement: gene expression by L1000 assay

Increased expression (198):
CERT1 WSB1 HADHB CENPT MAGEH1 LHPP MAPK8IP3 RGS4 NIPSNAP3B GRAMD4 LDLRAD4 RALGDS ZC4H2 PDP1 MINK1 AMPD3 ELMO3 PTK2B PARL CUL5 ZSWIM8 DDR2 CIB1 ENC1 DCAF13
MAN1C1 ADAT1 ARID5A ADAM9 ACOT11 RASA2 CIAO2B SPSB3 PSD3 PPFIA4 PIN4 EIF2B5 TCEAL1 LGMN SDC2 NRIP3 ASB8 GGA2 ACD MT1F PFDN5 ANO1 TERF2 OTUB1 EIPR1
KRT20 RAB31 PFN2 PRSS12 F12 ARMCX6 SLC2A6 SCARB2 SH3BGRL GOT2 OSBPL1A DHDDS SPEG COQ9 CDK14 KIF3B COX7A1 SYNJ2BP KAZN EFNA3 COX4I1 GSTM4 LEFTY1 MT1G HABP2
METTL17 IST1 LAPTM4A ARMCX4 PLSCR4 RYBP TMEM51 SLC8A2 BAALC RAB40B TAFAZZIN AGFG2 MYF5 OXSR1 MACROD1 VEGFA FAM13A DOC2A GSDMB PPFIBP2 MAP3K6 CCDC15 ZNF580 PITX2 CACNB2
USP14 NDP MID1IP1 CLIC2 SPG7 ZIC1 NSMCE4A COLEC11 TRADD IGLL1 SCD5 SPAG7 SLC44A1 AGO3 ADAM22 SIRT4 LAMTOR3 COMMD3 SOCS1 EFHD1 PRKG1 NARF PKDREJ EMILIN1 NDRG2
SLC16A7 SMARCA1 NAIP PEF1 SMG1 AK4 FERMT2 RGS16 UBQLN4 MARCHF1 NCOA3 FHIT RAB33A STAG3L4 THRA SPARCL1 MAB21L1 IQGAP2 SCIN TPST2 TSPAN5 ZNF573 VTCN1 VPS33B PLPP3
ARF3 FLCN CCDC88A HGS NEAT1 NFASC PPFIA1 DPY19L2P2 CYLC1 BSDC1 TAF1B C14orf132 COL4A3 LLGL2 FOLR3 ZNF395 CHKB WDFY3 FASTKD1 PBXIP1 DENND1B CHI3L1 MAGEF1 BUB3 ASS1
USP10 OGDHL LAIR1 TBCB MTUS2 ICOSLG MXD3 TMEM63A ZNF248 CAMK2G ADM FBXL15 NHERF1 H2BC5 BMERB1 VPS8 ENO2 PRR16 OR7A5 PPP2R5E GINS1 HIBCH NIP7

Decreased expression (248):
FEZ1, RDH8, GFRA3, TRHR, SAMHD1, GYG2, TAL1, NELL2, STT3A, ARHGEF15, IL4, ZNF711, CALCB, CD8A, CD1D, ZNF550, MIEF1, LCN1, PPBP, CLDN16, NPY1R, PNOC, PRDX6, PF4, MICAL2,
PDZK1, HOXC13, DKK4, RAB30, IFI27, C5orf22, SRF, MFNG, ITGB3, MYO10, CDK17, FAM124B, DUSP14, HSPA1L, TACR3, STRN, ANXA5, ID4, SP2, GRAP, CD93, EMCN, FCER1A, DONSON, MYO3A,
FBXW10B, CDH5, PTTG1IP, SMARCA4, ZNF134, ST7, ANKRD40, IL9, JTB, MFGE8, PRELP, MPIG6B, GRIK4, GRP, TUBB1, GMDS, DNAJC2, GEMIN7, SLC7A1, STX11, SELP, KIR3DL3, MAL, CHAD, PRUNE1,
ADGRE1, NUP155, CTPS2, PCDHB3, IL3, PRAMEF11, CORIN, DRC11, TGM2, RAB3D, ECPAS, NCAPD3, BORA, CTNNAL1, AFG2B, ZNF7, DOLPP1, PEX5, SETDB1, ZNF106, FKBP11, AMBN, RIT1, ZNF8, ZBED1,
ALOX15B, PARD6B, SNCA, CCT4, BCL7B, OAS2, HTATIP2, NDC1, NPY5R, SLC3A2, ARHGAP19, GJD2, C8orf33, JPT2, ULBP1, MMP17, ZNF208, ATG13, CD40LG, PRKCG, CASK, TAP1, HLA-B, KLRD1, SLC39A1,
OR51E2, CX3CR1, ZNF250, CALCA, GREB1L, TATDN2, LSM2, ITGA2B, PRRG3, CA6, ADGRG2, CBX2, OR2S2, C2CD2, SOCS2, CDH6, SEMA3B, DCAKD, SORBS1, LARP1, POMZP3, GNLY, HBBP1, KANSL3, ROBO4,
IL33R, KIF2A, PSORS1C2, WDR4, LXN, OR1A2, XPOT, FOXD3, GJC1, TCHH, CCT2, MUC16, ZNHIT6, IFI44, MDC1, PRKAR2B, SLC6A20, NCSTN, DESI1, ZNF419, HLA-F, GPR4, HLA-C, AGO2, PRKG2,
BPIFA1, EGFR, PLAU, RRP1B, LILRB3, NXPE3, MIA, SUPT20H, KCNA10, TAP2, LEF1, GRK1, MMRN1, ATP10A, SLC35F2, SLC9D1, FOLR1, FCN1, ZNF516, WNK1, PHLDA3, AP2B1, HKDC1, RAP1B, EPHX3,
TIE1, ARSD, ZFTRAF1, NEDD9, DISC1, IFITM1, GZMH, VWF, RNF6, RAB32, PIEZO2, GZMB, PRDM1, GPRC5C, ZNF606, MICA, KHNYN, IARS1, LUC7L2, SUMO3, GCM1, OTUB2, TMEM109, PDE4D, HLA-A,
NR2F2, MDFIC, PPM1D, FOXJ3, KLK14, CSH1, RASGRP3, CDK5R1, CREBBP, CHRNA10, HEY2, TOP1, DHX57, SIGMAR1, CARD8, RIGI, RBM23, PPP1R17, SCEL, ERG, HLA-E, KLRK1, FOXO1

Gene list: BRD-A61864215
